RPL37A
Homo sapiens, Harmonizome dataset LINCS L1000 CMAP CRISPR Knockout Consensus Signatures

ribosomal protein L37a. Ribosomes, the organelles that catalyze protein synthesis, consist of a small 40S subunit and a large 60S subunit. Together these subunits are composed of 4 RNA species and approximately 80 structurally distinct proteins. This gene encodes a ribosomal protein that is a component of the 60S subunit. The protein belongs to the L37AE family of ribosomal proteins. It is located in the cytoplasm. The protein contains a C4-type zinc finger-like domain. As is typical for genes encoding ribosomal proteins, there are multiple processed pseudogenes of this gene dispersed through the genome. [provided by RefSeq, Jul 2008] (NCBI Entrez Gene Database, 6168)

Link: https://ncbi.nlm.nih.gov/gene/6168
Set type: gene perturbation
Association: gene-gene associations by differential expression of gene A following perturbation of gene B
Measurement: gene expression by L1000 assay

Increased expression (250):
GAPDH, AMIGO2, DKK1, TIMM22, POLG2, TOX3, TSC22D2, WASL, ZNF91, IER5, NAV2, DAAM1, BRD2, APOD, FTH1, GNA11, TFPI2, WSB1, NEAT1, ZNF281, MID1, BTG1, MIR22HG, IPO13, CUX1,
SNAI2, ZMAT3, LPP, RND3, UXT, MS4A1, UPK1B, ZBTB38, KRT7, PPP4R3A, EIF2S3, NVL, SCAF4, BCHE, ABCG1, SLC35D1, MBD1, TNFRSF10B, JMJD6, SERPINB2, NOTCH2NLA, GADD45A, RPS27L, TGM2, SOX4,
SLC20A1, GOLGA8A, SMAD7, EPS8, FHL2, DUSP4, RGS13, ALDH8A1, GNAS, SMURF2, SCGB2A1, LRRFIP1, NBPF10, PEG10, SAMD4A, DST, MYLIP, FNDC3B, OSBPL10, DCBLD2, TBC1D8, PAX5, IRAG2, ABCA1, LAMB1,
UQCRH, ANKRD12, USP7, MITF, DKFZP586I1420, NT5E, MKNK2, DPP8, NAA15, EIF2AK3, BIK, SLC38A1, GSR, ZKSCAN1, AKR1C2, ZBTB35, ZNF654, MAVS, KMT5B, AKR1C1, RPL36, ADAM10, CTSA, SEMA3C, HMOX1,
CHD9, KRT23, CLK4, REV3L, AKAP9, KCTD12, SWAP70, USP47, PLK2, SCGB2A2, NFAT5, IRS1, ZMYND8, NEUROD1, ITGB4, ESF1, RFX7, MAN2A1, PLCB4, HAL, TAF1D, RUFY2, IL18, SNX11, NUAK1,
LIPG, KANK1, PTK2B, YBX1, NOP53, SH3BP4, PLA1A, EGR1, SRSF10, BRD4, DEGS1, MAB21L1, REPIN1, CMAHP, TNFRSF12A, THOC2, AKAP8, JMJD1C, CASP2, CCDC88A, DUSP10, SCAF8, ARL6IP5, BAZ2B, THSD7A,
CDKN1A, KRT81, HTRA1, SORL1, SGK1, SYNJ2, LONP2, SOX9, DIS3, RFTN1, GNL2, ELOB, EBLN2, TGFB1I1, SPTBN1, ASAP2, TRIM8, HOXC10, MED13, PRKRIP1, TPP2, AP1S2, NFKBIA, EP300, GNG11,
ITPRID2, HSD17B2, MTCL1, CORO2B, DNAJC2, PRP4K, PICALM, SENP6, LITAF, CA12, CREBBP, MBD2, CRTAC1, PPP1R14B, TGFBR2, RABEP2, EIF5B, ZFP36L1, NPIPB3, CD44, KLHL24, ENAH, CXCL13, PAWR, ZBTB1,
USP9X, GTF2H2B, CCDC47, PABPC4, ZCCHC2, RGS17, MGLL, NOTCH1, MICAL1, INPP4B, PDPK1, ZNF12, OFD1, RNF103, ATP5F1E, GEM, TOB2, TANC2, TPCN1, CCL19, PNN, MFAP3L, MAFG, CELF1, KYNU,
EFHD1, RSRC2, PDE10A, SAFB2, FAM13B, THBS1, CHD1, GOLGA4, ZBTB7A, MICAL2, INSL3, GBE1, COL4A5, MYC, LIMS1, ARHGAP29, ZNF394, PHACTR2, VEGFC, PIEZO2, KAT6A, AMOTL2, RBM26, C21orf91, PTGER4

Decreased expression (250):
PDZK1IP1, H1-10, CXCL14, ARID4A, ASNS, CDH3, CEP15, STEAP1, TMSB15A, PI3, SIRT3, NDN, PSAT1, LYZ, BIRC5, DHCR24, MDK, SNX10, HERC5, LTF, SPINK5, NTRK2, P3H2, ADD3, INSIG1,
PGD, CETN2, MYBL2, LY6D, PHGDH, DLGAP5, TNFAIP6, CFI, POLE2, CA2, MDFIC, NPTX2, PRIM1, CHEK2, NHERF1, HOPX, NELL2, EIF4EBP1, SMCO4, PSIP1, FGFR3, IMPA2, EEF1A2, CASP10, RPS4Y1,
FRZB, SPRR1A, TMEM45A, ASF1B, CDC45, MCM5, TMEM38B, ENPP4, KRT16, AURKB, TNNT1, CRABP2, NEFH, NAE1, MCM2, COL6A2, CCNB1, COL1A2, GPC3, PCK2, TARP, ACAA2, SPINT2, RUVBL1, MSMO1,
CHI3L1, GAL, TK1, TRMT5, IDH2, S100A9, SUB1, HMMR, CKS1B, SELENBP1, S100A7, GSTA4, HBB, ALOX5, CDCA4, GOLM1, BEX3, MFAP2, CD40, MCM6, RNASEH2A, ACAT2, APOBEC3B, SNRPB, NUSAP1,
FTO, AGA, RPA3, GINS2, TSPAN13, ZSCAN18, NDFIP1, RMI1, NLRP2, ELOVL6, PCSK1N, CSTA, PIM1, PLBD1, SELL, OIP5, HAUS4, PIMREG, LIG1, FMO2, SERPINI1, DHCR7, TSPAN8, H1-0, COLEC12,
EIF5A, CCNB2, TNFSF10, SLC4A4, SPON1, SERPINA1, SCD, LGALS13, IFI30, OLFML3, LDB2, RSAD2, XBP1, CHAC1, KRT19, PTPRN2, TRIP13, NQO2, GLO1, LACTB2, HADHA, SPC25, FOXM1, KIF20A, CDH1,
TFDP1, NUP85, IFITM2, MMD, RNASE1, HILPDA, MARCHF8, GALNT12, GAS1, GCA, CDKN2C, IFIT1, AQP3, CALML3, AARS1, AKAP7, PLK1, ID4, OASL, ANOS1, NCAPD3, ASH2L, SMC2, RAD51, PTTG1,
HMGCS1, TYRO3, NBL1, PSMC3, CPE, GJA1, MYBPC1, SKIC8, RANBP1, WASF2, VWA5A, KLK8, BBOX1, ARG2, FAR2, ALDOC, TWIST1, RAPGEF5, PAK1, ESRP1, CDCA3, NEK2, MPP1, TCN1, BCAP31,
RAD51AP1, CYBA, SPRR3, CALR, CCK, MLF1, TECR, CCNA2, DSC2, UCHL1, ITM2C, NPY, LAGE3, ANXA6, CX3CL1, PGGHG, GLB1, HPF1, GYG2, TMEM176A, LCN2, MAL, CIB2, SPINT1, KRT13,
VPS72, KLHDC3, DCXR, PITX1, HACL2, GPX3, DNMT3B, CENPU, OAZ1, FCGRT, IFI35, ADCY3, SERPINB1, PSRC1, MSH2, EPS8L1, HAX1, TMPRSS11D, KLK6, HAUS7, HMBS, SLC1A5, PCOLCE, WNT5A, VBP1
